Organism: Homo sapiens
Source: Enrichr library LINCS L1000 Chem Pert
Set type: genes differentially expressed after treatment with a drug or compound
Resource: https://clue.io/

Up-regulated or higher (56):
LRPAP1, PLS1, PTK2B, GFAP, IL16, ARHGAP28, CYP3A43, CRYGB, HTR5A, IL6ST, DICER1, EIF1AX, ADH5, KDM6A, REEP4, WNT7A, SMNDC1, DECR1, PDE4DIP, ITFG2, TAF7L, ESR1, DNAJC15, CCDC144A, ATXN10,
AKAP13, MVB12B, ASRGL1, NOL3, NCKAP1, NPEPL1, BMP3, ARID4B, NR0B1, IFT122, FAM13B, KLK10, CHRNA2, KAZN, MFSD1, CTRB2, ABCA4, NOTCH1, APOE, KLK2, CASP10, ANGPT2, COPZ2, WSB2, TAFAZZIN,
DRD1, BCKDHB, CALM1, FAM149B1, NFIB, RASGRF1

Down-regulated or lower (69):
AAK1, ADD3, AGPAT4, AKT1, ALDH9A1, ALDOA, ALPG, ANAPC5, AP3S2, ARID3B, ASAH1, ATP6V0C, BABAM2, BAD, BBX, BMP7, C1orf54, CAPN10, CCDC81, CD55, CDC14A, CDKN1C, CDKN2D, CELSR3, CHML,
CLEC1B, CLTB, DNAJC16, DNTTIP2, DOCK6, EED, EIF4B, EPS8, GHITM, IDUA, IL13RA1, IPO7, LSM14A, MAPKAPK2, MARK1, MFNG, MYBL2, NPBWR2, NR2F6, NRP1, NUSAP1, PMP22, PMPCA, PPBP, PSMA7,
PTGES, PTPN21, RARB, ST3GAL6, TALDO1, TANC2, TBPL1, TERF2IP, ZNF783, ZNF787, ZNF79, ZNF821, ZNF83, ZNF862, ZNF91, ZNHIT2, ZNHIT3, ZNHIT6, ZSCAN12

Gene set: CPC019 PC3 6H-BRD-K68007270-10.0
